Organism: Homo sapiens
Source: Enrichr library LINCS L1000 Chem Pert
Set type: genes differentially expressed after treatment with a drug or compound
Resource: https://clue.io/

Up-regulated or higher (28):
- ABL1 (ABL proto-oncogene 1, non-receptor tyrosine kinase)
- ADH5 (alcohol dehydrogenase 5 (class III), chi polypeptide)
- ARHGAP28 (Rho GTPase activating protein 28)
- ATG3 (autophagy related 3)
- ATP2B1 (ATPase plasma membrane Ca2+ transporting 1)
- BATF (basic leucine zipper ATF-like transcription factor)
- CA12 (carbonic anhydrase 12)
- CA5BP1 (carbonic anhydrase 5B pseudogene 1)
- CACNB1 (calcium voltage-gated channel auxiliary subunit beta 1)
- CASP10 (caspase 10)
- CBFA2T2 (CBFA2/RUNX1 partner transcriptional co-repressor 2)
- CBLL1 (Cbl proto-oncogene like 1)
- CDK2 (cyclin dependent kinase 2)
- CDKN2A (cyclin dependent kinase inhibitor 2A)
- CFAP45 (cilia and flagella associated protein 45)
- CLCN7 (Cl-/H+ antiporter 7)
- COPS8 (COP9 signalosome subunit 8)
- DLGAP1 (DLG associated protein 1)
- DLGAP4 (DLG associated protein 4)
- DNAJC9 (DnaJ heat shock protein family (Hsp40) member C9)
- DRD1 (dopamine receptor D1)
- DSG2 (desmoglein 2)
- EP400 (E1A binding protein p400)
- ETS2 (ETS proto-oncogene 2, transcription factor)
- HLTF (helicase like transcription factor)
- IFT81 (intraflagellar transport 81)
- IREB2 (iron responsive element binding protein 2)
- NAXD (NAD(P)HX dehydratase)

Down-regulated or lower (20):
BAZ2A, BIRC3, BNIP3, CACNA1I, CCDC15, HHLA1, KTN1, LGR4, LPGAT1, MTCL1, NPRL3, NPY, NQO2, NRP2, PLSCR2, PPFIBP2, RFX1, RNASEH2A, SLC29A1, TM2D3

Gene list: CPC004 HT29 6H-amlodipine besylate-10.0
